Organism: Homo sapiens
Source: Enrichr library LINCS L1000 Chem Pert Consensus Sigs
Set type: genes differentially expressed after treatment with a drug or compound
Resource: https://maayanlab.cloud/sigcom-lincs/#/Download

Up-regulated or higher (247):
RHOB, RPRD1A, KLF9, ZNF277, RFTN1, GOLT1B, SLC47A1, EIF1AY, GBE1, CCL19, ABCA1, EZR, ADH5, TXNDC9, RECQL, SLC27A3, NUBPL, BBOX1, DNASE1L3, RCAN2, GASK1B, UGT2A3, ANPEP, IGFBP2, F2R,
GLYAT, PPP1R3C, TLR4, IL1A, CAMK2N1, BAZ1A, SERPINB1, SLC39A8, CD14, S100A14, AQP8, CD84, TFR2, CRABP2, AGT, YWHAH, SLC75A1, TSPAN13, BHMT, TRIP6, MAMLD1, GRAMD4, CALM3, GATM, RMND1,
TMEM47, TMEM14A, DAAM1, SEMA4C, IDO1, CPM, EFEMP1, SPARCL1, CDC42EP3, GBP1, C1QA, MUC4, ADAMDEC1, CRK, ADH1C, PDZK1, AUTS2, WWTR1, TPM4, ELP5, CAST, PDHX, MT1E, HMGB3, RASGRP1,
NF1, PLPP3, NRIP3, GLIPR1, ATP13A3, AKR7A2, POLG2, DDX60, C1QB, LMAN1, SRSF1, SPART, ENPP2, CLIC2, IFITM3, KIF20A, C1S, GZMB, FKBP1B, MMP9, ALDH1A1, CA12, F13A1, ZKSCAN1, UBE2G2,
ABCB1, HPGD, AKR7A3, MAP7, GRB14, ESR1, TSPAN7, TRIM44, SPTSSA, RPS5, HPGDS, AHNAK2, MMP10, B4GALT5, TBC1D9, PCK1, FEZ1, SERPINF1, FGF9, PDP1, CD163, SIAH2, TNFSF10, AMOTL2, TYROBP,
RND3, SPRED2, CTSC, MS4A12, ALDH1A3, DHRS9, PPID, PDGFD, MS4A4A, MFAP5, SERPINB2, TPBG, CD59, SLC4A4, CDC20, NECTIN3, CCL5, MARCKS, EAPP, EHHADH, ADM, MS4A6A, TMEM132A, FAM3C, ARHGDIB,
ERBB4, NKG7, RNASE1, PEG10, RHOBTB3, IGSF6, COG2, DIXDC1, GSTA1, PDGFC, CRYBG1, HEATR1, CTSW, PLXNA2, LGALS1, DSE, GABRP, TLN1, CXCL12, KRT5, C1RL, ANXA1, PLEKHF2, EMX2, AGTR1,
PRF1, NAT10, TNC, TRIB2, DHRS3, SLC1A3, RGS13, SRC, CTSZ, EIF3M, GZMA, PLA2G7, NDRG2, RRS1, ALDH1A2, CLCA4, SLC27A2, EHF, AKR1C3, S100A9, NIP7, CPB1, IFITM2, CST7, GLUL,
ADH1B, CNN3, ECI2, MREG, ELL2, CXCL9, ZIC1, MAGOH, SLC17A3, PRKAR2B, VPREB3, KHDRBS3, CA2, DUSP6, TSPAN1, ASB13, TGFB1I1, TRIM22, GCLC, TRMT11, EREG, MRTO4, KCNE4, S100A8, LAP3,
MYC, HIPK3, GYPC, ZFP36L1, GNLY, ASRGL1, SERPINB3, ZNF22, GPNMB, HOXB2, KRAS, SRI, CD8A, FBN2, ISG20L2, THBS1, TUBB2A, OSR2, PLAT, MS4A1, MCM6, EFHD1

Down-regulated or lower (245):
PPIF, CADM1, MSLN, PBX3, GSTM3, CYP1B1, ASS1, DEGS1, COL10A1, CHI3L2, EFNA5, SLCO3A1, EMP2, SLC12A2, COMP, NFE2L3, DNAJA3, CD320, SPINK1, EGR2, ZNF586, THAP11, CXCL2, SOBP, MAGEA6,
KRT17, SEMA5A, HSP90B1, DNMBP, GPRC5A, SOD3, N4BP2L2, ODC1, TCIM, PCMTD2, NDUFB1, IFI6, ID1, GGCT, BEX3, CLCN7, SECISBP2L, GOLGA8A, CRTC3, STK10, PKP1, CRISPLD2, IKZF1, COL9A3, HOMER1,
SFTPB, SERINC5, ATP9A, PIEZO1, PEBP1, FGF1, GAL, SRGN, ITGB1BP1, RTN3, MAGEA12, CSPG5, APOLD1, KCNJ16, RPS27L, DMBT1, UBE2E3, NKX2-2, PLAAT3, CCNB1, CD55, SHB, WWC3, LPIN2, GABRE,
PLPP2, RDH11, CDH1, CRY1, PCCB, TSPAN8, BTG2, SLC25A5, WIPI1, DHRS2, EIF5A, AACS, MIA, SC5D, COX7A1, HSPB8, PWWP3A, TESC, ATP1B3, ARHGAP6, KLK6, COL6A2, DDIT3, ARID4B, ZMYND8,
GOLGA8H, CLCN4, MARCO, S100P, GPX2, PLEKHM1, BHLHE41, FMOD, EPCAM, PLCB4, CX3CL1, NPTX2, SLPI, MFSD12, TACC2, HSPA1A, MFAP4, HSPA6, PGF, SPINT2, CHST11, MAGEA4, ATP6V0C, UBAP2, ARG2,
STT3A, PKIA, FA2H, CTSK, ALOX5, CLGN, CD70, LCN2, TMT1A, CHPT1, CLDN5, LIMCH1, SPAST, LTBP3, ANXA3, AFF1, F2RL1, IRS2, ARMCX6, DNMT3B, NUP93, PDE10A, INSR, ANK3, NID2,
RRAGD, ATF3, FZD7, JCHAIN, COCH, ABAT, KRT7, FAM111A, SCPEP1, NOLC1, TG, RAB11FIP1, KLF4, CXCL8, MYBPC1, GNAS, GPX3, WDTC1, NDE1, UCHL1, SOX9, MAGEA3, MICALL2, SUCO, ICAM2,
BGN, MAB21L2, SYNM, SARAF, RGS1, HEXB, LAMC2, PLPPR4, SPOCK2, KLF2, TM4SF1, SMCO4, PABPC3, MAF, CTSE, CHST2, OLFM4, DLK1, UCHL3, PPL, ADO, TRIM29, LYPD1, LSM5, FNBP1,
FBXL12, HMOX1, OAS1, ABCC1, AMDHD2, SLC35F2, ARMCX3, ITIH5, CYBA, EGFL6, PPARG, CYCS, SESN1, PRRC2C, PMEPA1, PPIB, KLK7, MUC13, ATP5MG, AFP, GALNT2, TAC1, JUP, KCTD5, ABCC4,
CXCL5, FADS1, FAM171A1, HSPA8, NPIPA1, CH25H, CHKA, EPN2, CSGALNACT1, CDH6, HK2, SLC16A5, TOB1, TPD52, SQSTM1, PLLP, FOSB, GLA, PRSS3, MMP7

Gene list: PSH-022
